Organism: Rattus norvegicus
Source: Enrichr library TG GATES 2020
Set type: genes differentially expressed in rat or human cells and tissues after a compound
Resource: https://toxico.nibiohn.go.jp/english/

Genes (34):
Acsm2, Alas1, Aldh1a1, Apoa4, C5h1orf210, Chd1l, Chic1, Cxcl9, Egr1, Gsta3, Ifgga2l1, Jun, LOC100912602, Mest, Mfap3, Mfhas1, Mrpl50, Msra, Mysm1, Plekhh1, Pnpla3, Rapgef4, Rbm48, RT1-Da, Rt1-ec2,
Serpinb1a, Slc22a4, Slc30a1, Ca1, Slc4a4, Sv2b, Tifab, Tmem176a, Zfp189

Set: 14d TRI
